Gene list: Methotrexate-27 mg/kg in Corn Oil-Rat-Spleen-1d
Species: Rattus norvegicus
Database: Enrichr library DrugMatrix
Set type: genes differentially expressed in rat or human cells and tissues after a compound
Resource: https://ntp.niehs.nih.gov/drugmatrix/

Up-regulated or higher (310):
Pfdn2, LOC494529, Cavin3, Adamtsl4, Sumo3, Cav1, Cd53, Fbln5, Lamp1, Tmcc2, Ctsf, Zfc3h1, Dstn, Col4a1, Acsl4, Parp14, Washc3, Mrps5, Dnpep, Mmp2, Cfl1, Ldha, Arrb2, Ccl6, Dync1i2,
Ei24, Gpnmb, Skap2, Ninj1, Grn, Clps, Lat, Rpl6, Slc40a1, Pdlim1, Hmox1, Wipf1, Azi2, Arf4, Prelid1, Csrp1, Tln1, Rack1, Gmfg, Lmcd1, Cd47, Paqr6, Col6a3, Tmod3, Uqcrh,
Uba2, Cisd1, Gripap1, Tmed10, Ostf1, Dab2ip, Ndufb5, Hmga2, Fcgr3a, Ctss, Tcf7, Laptm5, Prg2, Ddi2, Gpm6a, Shisa5, Plcg1, Prr13, Ctse, Sparc, Tsen34, Sesn1, Lrp1, Tmem204, Hnrnpa1,
Git2, Cd44, Tmed7, Nek7, Psme1, Clec4a3, Ppfibp1, Osbpl9, Fbh1, Dapk1, Nap1l4, Prps1, Slpi, Cdc42, Vps25, Nnt, Acta2, C17h6orf62-ps1, Loxl1, Pcolce, Lamp2, Pan3, Timp2, Maf, Selenop,
Ptpro, Psmb9, Dpp7, Vegfa, Cr1l, Hif1a, Oas1k, Smad5, Tagln2, Slco2b1, Nme2, Rere, Inhbe, Acaa2, Tprg1l, Rtn1, Cxcl10, Txnip, Calm2, Scn4a, Aldh3a2, RT1-Da, Pcbp1, Tmem50a, Mgmt,
Hrg, Ivns1abp, Tspan3, Tns1, Hnrnpk, Ttyh3, Rassf5, Col4a5, Lypla2, Ldhal1, Usp18, Acp5, Hprt1, Tagln, Vdac3, Cpb1, Pole4, Atp6ap2, Plaat3, Inpp5b, Cdh1, Ddx21, Ankrd13c, Cpa1, Mfge8,
Selenoh, Serpinb9, Psme2, Ptcd3, Etnk1, Eif4g2, Zup1, Ramp2, Irf7, Vamp2, Nfib, Dnase1l3, Vps72, Rab3ip, Smpd1, S100a9, Pik3cd, Kank1, Cela1, Laptm4b, RGD1561181, Gpx3, Nrep, Pttg1ip, Clu,
Trappc6a, Wdr1, Mtarc2, Ubl3, Rpp14, Atp6v1a, RGD1563521, ELA2, Spic, Txn1, Jak3, Tpm2, Ccl5, Fermt3, Marcks, Irf1, Pla2g1b, Rps8, Ifit3, Ppp2cb, Npy, Cd36, Cd63, Fcna, Arhgap27,
Uhrf2, Bri3, Cp, Ranbp9, Ltap1, Gpsm3, Ifngr1, Eif5, Dusp3, Cnp, Dennd6a, Cdc50a, Cd1d1, Vcam1, Rnf130, Rps20, Gstp1, Psmd11, Tgoln2, Pgam1, Mgp, Septin4, Tpm4, Ece1, Cyb561a3,
Selenow, Tatdn2, Cib1, Akr1b1, C1qa, Flna, Popdc2, Rheb, Gsta3, Fcgrt, Lck, Eva1b, Id3, Adora3, Zfp36l1, C1qc, Snx5, Polr2g, Ggh, Yrdc, Rps3a, Rnf114, Ctla2a, Cept1, C2,
C1qb, Trex1, Pfdn5, Col6a1, Ltbp4, Nek9, Tgfbr1, Tpt1, Sert1, Secisbp2l, LOC366772, Nlgn2, Uqcrc2, Ndfip1, Dnaja2, Npepl1, Btf3, Vsir, Arhgap45, Sptbn1, Amy2-ps2, Itm2c, Mpnd, Cd74, Tyrobp,
Btbd1, Rnasek, Fundc1, Ppp2r1b, C1h19orf12, Rnase4, Fgl2, Clns1a, Gdi2, Aif1, Faap24, Eln, Snw1, Nr1h3, Ddx50, Ptpn11, Anxa1, Sec11a, Septin9, Eef1g, Cavin2, Fkbp1a, Npc2, Bzw1, G3bp2,
LOC120101643, Irf2bpl, Glul, Ube2z, Sdf4, Klrd1, Stk38, Pon2, Gabarap, Tmed2

Down-regulated or lower (290):
Stmn1, Rpsa, Ndufb10, Fam117a, Capn9, Fbxo7, Gadd45a, Cdkn2c, Lyl1, Tbca, Psma5, Rnps1, Ubl4a, C1qbp, Lig1, Pgls, Ndufa5, Xpo7, Swi5, Ran, Kel, Incenp, Cstb, Shmt2, Stx1b,
Nap1l1, Pgap6, Smox, Bpgm, Eif2s2, Urah, Gar1, Katnbl1, Slc16a1, Rps19, Lsm5, Ccna2, Nfe2, Rps11, Fcnb, S100a4, Top1, Usp7, Sdhb, Cbx5, Eif3g, Lyz2, Cks2, Sh2b1, Fen1,
Il2rg, Rpl29, Mcm4, Cox7b, Map2k5, RBMXRT, Abhd8, Hmgn1, Capn15, Lsm14a, Dnajc9, Fcmr, Snx3, Isca1, Nup210, Hmgn3, Atp5mc3, Fn3k, Ptpn7, Vamp4, Hmgb2, Cyb5a, Hectd1, Cdk1, Ibsp,
Dhrs1, Memo1, Dohh, Nop10, Ppp4r3a, Ap2m1, Gclm, Minpp1, Arf5, Adra1b, Tsc22d4, Ybx3, Alas2, Rps15, Fmnl1, Hspa5, Trappc1, Trir, Tacc3, Dut, Sfpq, Plac8, Cnot10, Ypel4, Pip5k1c,
Cnn2, Hk1, Srd5a3, Eif3a, Hspe1, Tnfsf12, Bnip3l, Ghdc, Spon2, Mki67, Fbl, LOC685020, Sdcbp, Dennd4b, Rfc3, Tmem14c, Asns, Tln2, Ifrd2, Tubb4b, Tmem256, Atp5mf, Banf1, Rrm1, Arid1b,
Ucp2, Wbp2, Cenpt, Papss1, Cd37, Mpc1, Micos10, Psmc4, Mkrn1, Cd40, Hmgb1, Cyp1a1, Rps6, Serp1, Atp5mc1, Dek, Trak2, Arhgap11a, Hmbs, Slc4a1, Ncapd2, Gda, Khk, Ppp1cb, Psmb3,
Ctsh, Cdca8, H2az2, Chst10, Tubb5, Prdx2, Mmp14, Gata1, Ppm1f, Rpl10a, Prr14, Samm50, Npm1, Hemgn, Anapc2, Mpst, Eif4e2, Rnf10, Rexo2, Rbm3, Pts, Larp4b, Pck2, Nxt1, Pabir1,
Ndufb8, Bcas2, Rrp7a, Ca2, Hspa8, Prph, Hipk1, Emb, Cycs, Fech, RGD1564906, Psmc5, Kcnn4, Nedd4l, Slu7, Ly86, Mpp1, Prpsap2, Foxa3, Kcna2, LOC641523, Rab24, Baat, Abcb10, Hypk,
Ddx24, Triobp, Gatad2b, Kifc1, Asic3, Spop, Dazap1, Acyp1, Racgap1, Sars1, Pcna, Smco4, Son, Tacr1, Abtb1, Haus4, Lyar, Rec114, Gins1, Tfrc, Rai14, Fth1, Tardbp, Timm13, Clcn1,
Psma4, Cdc45, Usp2, Akap17a, Rsad2, Hnrnpm, Dctpp1, Tspan8, Eif4a1, Srrm2, Stk10, Atp5f1a, Eif2s1, Dot1l, Psmd5, Urod, Baz1a, Slk, Orm1, Prc1, Rpl23, Mcm5, Polr2i, LOC685548, Rmnd5a,
Rpl39, Stmp1, Prkar2a, Ddx6, Alad, Eif5b-ps1, Psmd13, Ewsr1, Cdr2, Fcf1, Atp5f1d, Atad2, Myo9b, Dusp2, Zbtb7a, Srsf5, Mgat3, Psma2, Ybx1, Spc24, Cndp1, Slc7a12, Mybl2, Lsp1, Pgk1,
Dennd5a, Pip4k2a, Dhrs11, LOC120102456, Mrpl18, Ppp1r9b, Cpeb4, Leng9, Bola3, Fam120a, Fam89b, Anp32e, Alox15, Clta, Gypc
